CPC006 HCT116 6H-BRD-K52075040-44.4
Homo sapiens, Enrichr library LINCS L1000 Chem Pert

Set type: genes differentially expressed after treatment with a drug or compound
Resource: https://clue.io/

Up-regulated or higher (136):
C5 LILRB3 SMC1A EPOR BATF SYNGR3 ADRA1A RBMX SLC27A3 CD81 APEH CNTN1 C11ORF48 HLF DOCK6 FBXO21 AMZ2 PHGDH BRD7 PTK2B NUSAP1 PRX ABR CGREF1 NPFFR1
DCTN5 ERLIN1 TP53 IFNA2 HBB AKAP8L C2CD5 ATG9A DSG2 DMAC2L HLTF CCL25 CRY2 CFH PKP3 DHRS2 DR1 BTNL2 GAS2 TMEM258 DICER1 ITGB5 DNASE1L1 ZNF83 ADCY2
CDADC1 DNAH9 LYRM1 BSPRY B9D2 ABHD2 HHEX GDI2 DEPDC1 ABCB6 TMEM97 RITA1 AMT CAPZA2 CCHCR1 PTPN22 GRTP1 KIF5C BBIP1 DCTD SLC35A1 ATPAF2 ASXL2 LOXL1 NR0B2
EIF3M HNRNPA3 JUN ASB4 ASRGL1 EZH2 ARPC2 CNOT3 ARHGAP33 PTGES AHNAK CROCC GPER1 HSPH1 HAX1 STIMATE CDC45 MNAT1 CASP1 DPM2 ANKRD12 AP1M2 FBL ZNF586 SZRD1
HEBP1 WIPI1 DNAI2 IFI44L MAST2 HOXA11 NAXD ADH5 AKAP9 UTP14A CLN3 DBH NR0B1 CDC40 CTF1 ALOX15 CREB3L1 SLC52A1 HSP90B1 ZWINT CNOT8 CEP72 ESR1 OSM SLC35F6
GOLGB1 SASH3 CDHR1 PCLAF CD86 EP300 ALDOB BTF3P11 CRTC3 BCR BBS4

Down-regulated or lower (118):
- BAIAP3 (BAI1 associated protein 3)
- HAVCR1 (hepatitis A virus cellular receptor 1)
- LOX (lysyl oxidase)
- COPZ1 (coat protein complex I subunit zeta 1)
- H2BC8 (H2B clustered histone 8)
- ARL6IP4 (ARF like GTPase 6 interacting protein 4)
- TAPBPL (TAP binding protein like)
- TACC2 (transforming acidic coiled-coil containing protein 2)
- IDH1 (isocitrate dehydrogenase (NADP(+)) 1)
- TLE6 (TLE family member 6, subcortical maternal complex member)
- RECK (reversion inducing cysteine rich protein with kazal motifs)
- ALG6 (ALG6 alpha-1,3-glucosyltransferase)
- BCLAF1 (BCL2 associated transcription factor 1)
- KIAA0509
- CDC14B (cell division cycle 14B)
- ZNF783 (zinc finger protein 783)
- PIGF (phosphatidylinositol glycan anchor biosynthesis class F)
- NUMA1 (nuclear mitotic apparatus protein 1)
- TDRD3 (tudor domain containing 3)
- COMT (catechol-O-methyltransferase)
- HLA-DMA (major histocompatibility complex, class II, DM alpha)
- ABI2 (abl interactor 2)
- ARMH3 (armadillo like helical domain containing 3)
- STAT5B (signal transducer and activator of transcription 5B)
- INTS9 (integrator complex subunit 9)
- FOXM1 (forkhead box M1)
- RACK1 (receptor for activated C kinase 1)
- GOLT1B (golgi transport 1B)
- TMCO1 (transmembrane and coiled-coil domains 1)
- KLHDC8A (kelch domain containing 8A)
- ALDOA (aldolase, fructose-bisphosphate A)
- CLINT1 (clathrin interactor 1)
- TMED5 (transmembrane p24 trafficking protein 5)
- ZNF79 (zinc finger protein 79)
- LAMB4 (laminin subunit beta 4)
- GABRR2 (gamma-aminobutyric acid type A receptor subunit rho2)
- OPRM1 (opioid receptor mu 1)
- ACAA2 (acetyl-CoA acyltransferase 2)
- EPAS1 (endothelial PAS domain protein 1)
- PPP1R14B (protein phosphatase 1 regulatory inhibitor subunit 14B)
- EFCAB11 (EF-hand calcium binding domain 11)
- EFCAB14 (EF-hand calcium binding domain 14)
- DDX3X (DEAD-box helicase 3 X-linked)
- GTF2E2 (general transcription factor IIE subunit 2)
- CADM4 (cell adhesion molecule 4)
- SLC26A1 (solute carrier family 26 member 1)
- BMP3 (bone morphogenetic protein 3)
- GATA3 (GATA binding protein 3)
- MTCL1 (microtubule crosslinking factor 1)
- RABEPK (Rab9 effector protein with kelch motifs)
- CALHM2 (calcium homeostasis modulator family member 2)
- AP1S1 (adaptor related protein complex 1 subunit sigma 1)
- BHLHE40 (basic helix-loop-helix family member e40)
- CCDC30 (coiled-coil domain containing 30)
- CD209 (CD209 molecule)
- HTR3A (5-hydroxytryptamine receptor 3A)
- LBP (lipopolysaccharide binding protein)
- PTPRF (protein tyrosine phosphatase receptor type F)
- ANGEL2 (angel homolog 2)
- FAM50A (family with sequence similarity 50 member A)
- DHX38 (DEAH-box helicase 38)
- PMS2P5 (PMS1 homolog 2, mismatch repair system component pseudogene 5)
- DDIT4 (DNA damage inducible transcript 4)
- ANK2 (ankyrin 2)
- CLSPN (claspin)
- EMX1 (empty spiracles homeobox 1)
- KCND3 (potassium voltage-gated channel subfamily D member 3)
- FGA (fibrinogen alpha chain)
- DCAF8 (DDB1 and CUL4 associated factor 8)
- CRB1 (crumbs cell polarity complex component 1)
- DTNA (dystrobrevin alpha)
- NUS1P3 (NUS1 pseudogene 3)
- KIF17 (kinesin family member 17)
- RBM6 (RNA binding motif protein 6)
- MAPKAPK2 (MAPK activated protein kinase 2)
- TMT1A (thiol methyltransferase 1A)
- EIF1AX (eukaryotic translation initiation factor 1A X-linked)
- ADAMTS7 (ADAM metallopeptidase with thrombospondin type 1 motif 7)
- AMDHD2 (amidohydrolase domain containing 2)
- ZNHIT2 (zinc finger HIT-type containing 2)
- PPP2R5D (protein phosphatase 2 regulatory subunit B'delta)
- FZD7 (frizzled class receptor 7)
- AANAT (aralkylamine N-acetyltransferase)
- CHN2 (chimerin 2)
- CCNC (cyclin C)
- AKT2 (AKT serine/threonine kinase 2)
- LINC01565 (long independently transcribed non-coding RNA 1565)
- DRD1 (dopamine receptor D1)
- ASCL1 (achaete-scute family bHLH transcription factor 1)
- ADGRB3 (adhesion G protein-coupled receptor B3)
- PGGT1B (protein geranylgeranyltransferase type I subunit beta)
- ATP2A3 (ATPase sarcoplasmic/endoplasmic reticulum Ca2+ transporting 3)
- ALDH9A1 (aldehyde dehydrogenase 9 family member A1)
- LRP3 (LDL receptor related protein 3)
- KAZN (kazrin, periplakin interacting protein)
- SPAG7 (sperm associated antigen 7)
- OR7A5 (olfactory receptor family 7 subfamily A member 5)
- CD68 (CD68 molecule)
- DYRK1B (dual specificity tyrosine phosphorylation regulated kinase 1B)
- NRF1 (nuclear respiratory factor 1)
- DOCK9 (dedicator of cytokinesis 9)
- NPR1 (natriuretic peptide receptor 1)
- ZNHIT6 (zinc finger HIT-type containing 6)
- IMPDH1 (inosine monophosphate dehydrogenase 1)
- LDHC (lactate dehydrogenase C)
- KCNA3 (potassium voltage-gated channel subfamily A member 3)
- DLGAP1 (DLG associated protein 1)
- LHCGR (luteinizing hormone/choriogonadotropin receptor)
- CHD3 (chromodomain helicase DNA binding protein 3)
- ASMT (acetylserotonin O-methyltransferase)
- NRIP3 (nuclear receptor interacting protein 3)
- FERMT2 (FERM domain containing kindlin 2)
- EIF2B3 (eukaryotic translation initiation factor 2B subunit gamma)
- PPP1R7 (protein phosphatase 1 regulatory subunit 7)
- CLEC1B (C-type lectin domain family 1 member B)
- ARHGEF17 (Rho guanine nucleotide exchange factor 17)
- PGM5 (phosphoglucomutase 5)
- B4GALT3 (beta-1,4-galactosyltransferase 3)
